Organism: Homo sapiens
Source: Enrichr library LINCS L1000 Chem Pert Consensus Sigs
Set type: genes differentially expressed after treatment with a drug or compound
Resource: https://maayanlab.cloud/sigcom-lincs/#/Download

Up-regulated or higher (235):
ABCC3 ABCG1 ACTA2 ADGRG2 ADO AGA AIMP2 AKR1B10 AKR1C1 AKR1C2 AKR1C3 ALDH1A2 ALDH3A1 AMIGO2 ANKRD11 ANXA3 AP2B1 ARG2 ARHGEF2 ASNS ASPH ASS1 ATF3 ATF4 ATF6
ATMIN ATP2B1 AUTS2 AVPI1 AZGP1 AZI2 BCAT1 BET1 CASP4 CBS CCL4 CCNA1 CCPG1 CD55 CDC42EP3 CEACAM6 CEBPB CEBPG CEMIP CFD CHAC1 CHMP4A CLGN CLIC4 COL4A5
COL5A2 CPE CREB3L1 CREB3L2 CSGALNACT2 CSNK1A1 CTH CTSL CXCL12 CXCL2 CXCL3 CXCL8 CYP1B1 DDIT3 DDR2 DDX10 DDX21 DKK1 DNAJB9 DNAJC12 DSE DUSP6 EGR1 EGR2 EGR3
EIF1AY EIF2S2 EIF4EBP1 ELL2 ETV5 F3 FBLN1 FBN2 FGF2 FHL2 FKBP11 FNDC3A FOSL1 FOXF1 FOXF2 FST FUT8 FYN G0S2 GALNT3 GCLC GCLM GDF15 GFPT1 GLRX
GOT1 GPX2 GRB10 GSE1 GTPBP2 HAX1 HBEGF HDGFL3 HERPUD1 HES1 HSPA13 IBTK IER2 IER3 IFRD1 IGF1 IGFBP4 IGFBP5 IL1A IL1B IL6 INHBA INHBE INTS6 JADE2
JCHAIN KDM5D KMT5B KRCC1 LAMA3 LARP6 LIF LIMCH1 LMO4 LOX LPAR1 LRRC8D LY96 MAP1LC3B MCFD2 MET MICAL2 MID1IP1 MLPH MOCOS MSRB2 MTHFD2 MZB1 NAV3 NQO1
NR4A2 NRP1 NTS NUPR1 ODC1 OGT OLFML3 PCK2 PCSK1 PDGFC PDGFRA PGD PHGDH PHLDA1 PIK3C2B PIP5K1B PLAT PLAU PLCB1 PMAIP1 PPP3CA PRNP PSAT1 PSPH PTER
PTGS2 PTPRD PYCR1 PYROXD1 RASA1 RCAN1 RCN1 RHOBTB3 RPS4Y1 RPS6KA2 RXYLT1 S100P SEC24D SEL1L SERPINI1 SH3YL1 SHMT2 SIAH2 SIX2 SLC1A4 SLC1A5 SLC2A10 SLC31A1 SLC38A1 SLC38A2
SLC39A6 SLC3A2 SLC6A9 SLC7A1 SLC7A11 SLC7A5 SLCO1B3 SLIT2 SMCO4 SMOX SNAI2 SPATS2L SSR4 STC2 STEAP1 SYT1 TBL1X TCEA1 TGFBI TGIF1 THY1 TMEM267 TMEM39A TPBG TRIB1
TRIB3 TSC22D1 TSKU TST TXNRD1 UPP1 VEGFA WWC3 XBP1 XPOT

Down-regulated or lower (244):
ABHD11, ACAA1, ACAT2, ACBD3, ACLY, ACSBG1, ADAMDEC1, AHNAK2, ALDH3B2, ALDOC, AMDHD2, ANGPT2, APOA1, APOL2, ARHGDIB, ARHGEF3, ASCL1, ASF1B, BAG3, BBOX1, BIRC5, BMP2, C3, CA12, CA9,
CALCRL, CAV1, CAV2, CD59, CDC42, CDC42EP4, CDK2, CENPU, CGA, CHI3L1, CHP1, CKB, CKS2, CLASRP, CLCA2, CLEC2B, CLIC3, CLU, CNN3, COL18A1, COL9A3, CP, CRIP2, CRP, CRYAB,
CSTB, CYB5R1, CYB5R3, DDX39A, DEPP1, DHCR24, DHCR7, DHFR, DLK1, DMD, DRC9, EBP, EDN3, EFEMP1, EGLN1, EIF2S3, EIF5A, EMP2, ENO2, ERG28, EZR, F12, FABP6, FABP7, FASN,
FDPS, FEN1, FGFBP1, FGFR3, FHL1, FKBP5, GAL, GAS2L1, GDPD5, GINS1, GINS2, GLUL, GPNMB, GPX3, GSN, GYS1, HILPDA, HMG20B, HMGCS1, HNRNPL, HOPX, HOXC6, HP, HS3ST1, HSP90AA1,
HSPA1A, HSPA2, HSPA6, HSPA8, HSPB1, HSPB8, IDH2, IDI1, IGSF3, IL18, IL1R2, IL32, INSIG1, IVL, KANK1, KCTD12, KDM3A, KLF6, KLHDC8A, KLK8, KRT13, KRT16, LBP, LIG1, LMNB1,
LSS, LTBP2, LY6D, LY75, LYPD3, MAB21L1, MAB21L2, MAF, MAFB, MAGEA12, MAGEA6, MAP3K7CL, MARCKS, MARCKSL1, MCAM, MCM3, MCM4, MCM5, MCM7, MEF2C, MICB, MLF1, MREG, MSMO1, MTMR4,
MTUS1, MVP, MYBL1, NASP, NFIB, NHERF1, NRN1, NSDHL, NUSAP1, PALMD, PCNA, PEG3, PI3, PIK3IP1, PLA2G2A, PLEKHF2, PLIN2, PLK1, PLN, PLTP, PMP2, PNPLA3, PPP1CB, PRAME, PSMD6,
PVALB, QPCT, QPRT, RAB11A, RBM8A, RELN, RETREG1, RFTN1, RGS2, RHOB, RIPK4, RNASE1, RPS6KA1, RRAD, RRM2, RUNX3, S100A8, S100B, SAMD4A, SCD, SDC2, SEC14L1, SELENOP, SELENOW, SERPINA3,
SERPINF1, SF3A2, SINHCAF, SLC25A1, SLC2A5, SLC5A6, SOD2, SPARC, SPON1, SPRR1B, SQLE, SRI, SRRM1, ST14, STMN1, STX7, SWAP70, SYNPO, TAGLN2, TAPBP, TF, TFCP2L1, THBS4, TMEM132A, TMEM255A,
TMEM97, TMT1A, TRAPPC3, TRIM22, TRIP13, TTYH1, TUBA1A, TUBB, TUBB2A, TUBB4B, TUBB6, TYMS, TYRP1, UBAP2L, UCP2, VAV3, VNN1, WEE1, WWTR1

Set: ICG-001
